Organism: Homo sapiens
Source: Enrichr library LINCS L1000 Chem Pert
Set type: genes differentially expressed after treatment with a drug or compound
Resource: https://clue.io/

Up-regulated or higher (26):
- DHRS12 (dehydrogenase/reductase 12)
- STAMBP (STAM binding protein)
- FBXO11 (F-box protein 11)
- ZSCAN18 (zinc finger and SCAN domain containing 18)
- GNAI3 (G protein subunit alpha i3)
- NOS3 (nitric oxide synthase 3)
- GAP43 (growth associated protein 43)
- ADH5 (alcohol dehydrogenase 5 (class III), chi polypeptide)
- ZSWIM1 (zinc finger SWIM-type containing 1)
- GPD2 (glycerol-3-phosphate dehydrogenase 2)
- DPT (dermatopontin)
- FAM184A (family with sequence similarity 184 member A)
- PROS1 (protein S)
- CAMK2B (calcium/calmodulin dependent protein kinase II beta)
- ARHGAP33 (Rho GTPase activating protein 33)
- CASP10 (caspase 10)
- CENPN (centromere protein N)
- SPAG7 (sperm associated antigen 7)
- CDH4 (cadherin 4)
- CCT8L2 (chaperonin containing TCP1 subunit 8 like 2)
- CCZ1 (CCZ1 vacuolar protein trafficking and biogenesis associated)
- EI24 (EI24 autophagy associated transmembrane protein)
- HBB (hemoglobin subunit beta)
- ATF4 (activating transcription factor 4)
- AKAP13 (A-kinase anchoring protein 13)
- MELK (maternal embryonic leucine zipper kinase)

Down-regulated or lower (29):
AQP1 ARHGAP28 ASPN BEX4 BZW1 CA12 CAPN10 CDV3 CHD8 DNAI2 DPH2 DSG2 FTSJ1 GNL3L HOMER2 HSPG2 HUS1 JPT2 LDB3 LDHC NAXD NR0B1 NR0B2 PPP2R5D PTPN21
PTPRJ SH3BP5 SLC5A6 XBP1

Gene list: CPC006 A549 6H-blebbistatin-40.0
